Organism: Homo sapiens
Source: Harmonizome dataset LINCS L1000 CMAP Signatures of Differentially Expressed Genes for Small Molecules
Set type: small molecule perturbation
Association: gene-small molecule associations by differential expression of gene following small molecule perturbation
Measurement: gene expression by L1000 assay

Increased expression (27):
KRT18, IL1R2, ID2, FHL1, HOXC6, LY75, SVIL, CFD, SAP30, TCN1, SLC1A4, ZEB2, IGFBP2, RIPOR2, MGP, HBB, HPRT1, FKBP5, TSPAN8, FUT4, FZD7, TLR4, 1060P11.3, STK17B, CST3,
IGL, KLF4

Decreased expression (38):
A2M ADGRG1 AMPD3 ATP11B AZGP1 BPHL CA12 CHI3L1 CPE CRABP2 CREB3L2 DLK1 FASN FBN2 FZD10 GLUL GNAI1 GSE1 HOPX HPGD HPGDS MAP7 MGLL MMP10 MREG
MTSS1 NRIP1 PCK2 PDZD2 PEG3 PLA2G4A PLPP3 PSMD2 RAB38 SCD SDC1 TFPI2 TNFAIP3

Set: BRD-K25979535_8009-6730_SKB_24.0_h_10.0_um
